Ache AChE-S mutation mouse GSE31458 sample 2428
Mus musculus, Enrichr library Gene Perturbations from GEO

Study: GSE31458
Set type: genes differentially expressed after knockdown, knockout, mutation or overexpression of the named gene
Resource: http://www.ncbi.nlm.nih.gov/geo/

Up-regulated or higher (325):
1200016E24RIK, 1500004A13Rik, 2700079J08Rik, Grp, Abhd1, Abhd18, Acaa1a, Acaa1b, Acvr2b, Adat2, Adcyap1, Ago2, AI504432, AI842136, Akr1e1, Aldh1a7, Aldh3b1, Alg1, Ankhd1, Ankrd17, Ankrd33b, Apba2, Apbb2, Apc, Appbp2,
Ar, Arid2, Armc1, Atm, Atxn7l3b, B230354K17Rik, Bach2, Baiap2l1, Bcl11b, Bicc1, Bicd1, Borcs7, Bpnt2, Bptf, Cacna2d1, Cacnb4, Cacng2, Cacng4, Cadm1, Calb1, Caln1, Camkk2, Ccdc59, Ccdc88a, Ccnd2,
Ccnt1, Cd6, Cdh13, Cdh6, Celf1, Celf2, Chm, Chst11, Clcn3, Clcn4, Clock, Cmip, Cnih4, Cnnm1, Cntn1, Cntn6, Col19a1, Cpeb3, Cplx2, Crim1, Csnk1g1, Cth, Dbt, Dcbld2, Dclk1,
Ddx3x, Ddx3y, Ddx6, Deptor, Desi2, Dgkg, Cit, Dhx36, Diaph2, Dlgap4, Dtna, Dusp18, Dusp8, Eif2s3y, Elavl2, Elavl3, Elavl4, Elovl6, Emsy, Epha5, Epha6, Epha7, Eprs1, Esf1, Evi5,
Fam227b, Fam81a, Fbxw7, Fhip1b, Fhip2a, Foxp1, Foxp2, G3bp2, Gabrb1, Ggps1, Gigyf1, Glg1, Glo1, Gm1976, Gm3579, Gna11, Gnaz, Golt1a, Gpd2, Gpm6b, Gria1, Gria2, Grm1, Gsdme, Gsk3b,
Gsr, H2ac23, Hacd4, Helz, Hipk2, Homer1, Homer2, Hspb3, Igf1, Ighm, Ina, Inafm2, Kcna1, Kcna3, Kcnb1, Kcnj9, Kcnma1, Kdm7a, Kif3a, Kif5b, Kif5c, Kifap3, Kitl, Klf13, Klf5,
Klf7, Klf9, Klhl1, Kmt2c, Kmt2e, Larp4b, Lcorl, Lpgat1, Lrrtm2, Lsm12, Lysmd3, Malat1, Mapk8, Mapt, Marchf7, Mbd4, Mbtd1, Mcm6, Me2, Mef2c, Mettl1, Mfap1a, Mfap3, Mga, Mgat4c,
Mgll, Mob4, Mt2, Myo5b, Myt1l, Nab1, Nacc2, Naf1, Nat8f5, Ncald, Ncoa1, Ncor1, Ndufv1, Neurod2, Neurog2, Nfib, Nfix, Arc, Nop58, Nos1, Nr2c2, Nr3c1, Nrip1, Nrp1, Nrp2,
Ntm, Ogfrl1, Oxct1, Pacsin1, Pak3, Pakap, Pam, Pank1, Parm1, Pbrm1, Pbxip1, Pcdh20, Pcdhb21, Pcdhb7, Pclo, Pcsk1, Pde1a, Pde4a, Pde4b, Pdpk1, Phactr1, Phf20, Phip, Phlda1, Pik3ca,
Plppr4, Pomc, Pou3f1, Ppargc1b, Pptc7, Prkcb, Prkce, Prl, Psmc3ip, Psmd1, Pten, Ptpn1, Ptprd, Ptpre, Pum2, Pura, Purb, Rasa2, Rasal2, Rasd1, Rb1, Rb1cc1, Rbfox1, Reep3, Rgs17,
Rims2, Rora, Rpl17, Runx1t1, Sall3, Scn2a, Scn8a, Sec62, Septin3, Serpina3n, Sgtb, Sh3bgrl2, Slc38a1, Slc60a1, Smarcc1, Smim8, Snx16, Snx30, Sorbs1, Sox4, Sox5, Sox6, Sp1, Spen, Ssbp2,
Sstr1, St8sia3, Stard4, Stx3, Stxbp4, Synj2bp, Syt11, Syt4, Taok1, Taok3, Tceal9, Tcf4, Tenm1, Tenm2, Tenm4, Thra, Tiparp, Tmcc3, Tmed5, Tmem121, Tmod2, Tmppe, Tnnc1, Tnrc6b, Trim2,
Trps1, Ttc3, Ttr, Ube3a, Uchl5, Vamp4, Vldlr, Vps4b, Ywhaz, Zbtb20, Zdhhc20, Zfhx3, Zfp120, Zfp148, Zfp189, Zfp281, Zfp30, Zfp322a, Zfp386, Zfp612, Zfp617, Zfp955b, Zfp960, Zng1, Zyg11b

Down-regulated or lower (275):
1810009N02Rik, 2610005L07Rik, 6820431F20Rik, A330033J07Rik, Abcb1a, Abhd14b, Abi3bp, Adamts10, Adgre5, Adgrl4, Agrn, AI594671, Akap8l, Akr1c14, Aldh1a2, Aldh3a1, Amy1, Ankrd10, Anxa11, Anxa4, Anxa5, Aox3, Apcdd1, Hap1, Appl2,
Araf, Arhgef1, Ass1, BC022687, BC022960, Bgn, Bmp6, C1ql1, C4b, Calb2, Card10, Ccl19, Ccm2l, Ccnl2, Cdc25b, Cdhr1, Celsr3, Chi3l1, Clcn2, Cldn5, Clec2d, Clec3b, Cln3, Col11a1, Col11a2,
Col16a1, Col4a2, Col5a2, Col6a1, Col6a3, Coro6, Crip1, Crtap, Ctsc, Cxcl12, Cyp4f16, Dalrd3, Dct, Dennd2b, Dlg5, Dlx2, Dvl2, Efemp1, Elf1, Eml3, Epas1, Epor, Eqtn, Erdr1x, Eri2,
Fam193b, Fcho1, Fgf1, Flna, Flnb, Fmod, Frzb, Fto, Gbp3, Gdpd3, Gfap, Ggact, Gjb2, Gm6756, Gm8615, Gon4l, Gpr37, Gprc5b, Gpx3, H2-L, H2-T23, Hapln2, Haus4, Ppox, Helz2,
Hexd, Hhatl, Hsd3b7, Hsf2, Hsf4, Icam1, Id1, Ifitm2, Ifitm3, Ikbip, Il10rb, Il15, Inha, Ints3, Ints6l, Irak1bp1, Islr, Isyna1, Itih5, Itm2a, Kank3, Klf2, Krt12, Lct, Ldaf1,
Leng8, Lgals3bp, Lime1, Lipg, Lmo2, LOC100505087, Loxl1, Lrp4, Ltbp1, Ltbp4, Ltk, Lum, Ly6a, Manba, Map3k8, Mbd2, Med12, Meg3, Mela, Metrnl, Mpeg1, Mt3, Mthfsl, Mtm1, Myo1h,
Neat1, Nfkbiz, Nid2, Nipsnap2, Nkx2-2, Nnat, Nos3, Npr2, Nptx2, Nrbp2, Nudt7, Oasl2, Ocln, Id3, Otub1, P3h3, Parp12, Pbx3, Pcdhb9, Pcolce, Pdgfrb, Pdlim7, Pdzph1, Pecam1, Pf4,
Pglyrp1, Phf1, Phgdh, Phldb2, Pigo, Pip5kl1, Pisd, Pisd-ps3, Pld4, Plec, Pltp, Plxnb3, Pm20d1, Pnpt1, Pold2, Polm, Ppic, Ppp1r14a, Prcc, Prg4, Prom1, Psmb9, Ptprn2, Ptpru, Rad1,
Ramp2, Rasa4, Rasip1, Rbp1, Pan2, Rffl, Rgl2, Rgs11, Rhpn2, Rimklb, Rlbp1, Rnf207, Rnpep, Rnpepl1, Rpia, Rps6kb2, Ryr1, S1pr5, Sema7a, Septin8, Serping1, Sfi1, Slc22a8, Slc41a1, Slc44a2,
Slc6a13, Slc6a20a, Slco1a4, Smad6, Smpd4, Snrnp70, Xdh, Sox17, Sox18, Spag1, Spry2, Srrm2, Srrt, Stab1, Tbx21, Tek, Tgfb1, Th, Thbd, Tie1, Tjap1, Tle2, Tlr1, Tmem121b, Tmem129,
Tmem267, Tmem63a, Tnnt2, Lcp1, Trim25, Trim47, Trpt1, Tubb2a-ps2, Upf1, Usf1, Usp25, Vim, Vtn, Vwa1, Vwf, Wdr83os, Wdr90, Wsb1, Xlr3b, Xlr4c, Zfp160, Zfp239, Zfp40, Zfyve26, Zic1
